Silenced gene: TOMM20
Species: Homo sapiens
Database: CM4AI KOLF21J CRISPRi Gene Perturbation Atlas, Harmonizome

Up-regulated genes (428):
ABCA2, ACOT12, ACOT6, ADAMTS15, ADRA1A, AEBP2, AGL, AKR1C1, AKR7A3, ALOX5, ALPG, AMER2, AP3B2, AP5Z1, APOE, APP, ARL13A, ARL8B, ASNS, ATF3, ATF5, ATG16L1, BARX2, BBS12, BIK,
BMPR1A, BRME1, BTBD19, C10orf67, C19orf44, C19orf84, C1orf226, C2CD4B, C5orf63, CADM3, CADPS2, CALCA, CALR3, CALY, CASK, CBY3, CCDC13, CCDC183, CCNP, CCSAP, CD226, CD28, CD79A, CDC20B, CDCP2,
CDHR3, CEBPB, CEP135, CER1, CH25H, CHIC1, CHKB, CHRNB2, CHST12, CIMAP3, CLASP1, CLC, CLDN23, CLU, COL8A1, COLEC11, COQ8B, CORT, CPB1, CPTP, CR1, CTSS, CXCL3, CXCR5, DCC,
DCLRE1B, DDIT3, DDIT4, DENND6B, DESI2, DHRS2, DIABLO, DNAH14, DNAI2, DNAJC22, DOK5, DRC3, DSP, DTNA, DTX4, DUSP26, DUSP8, DYNC2I1, ECEL1, EDIL3, EEF1A1, EEF1AKMT3, EFNA3, EGFL6, EHMT1,
EIF1, EIF2S3, ELAPOR1, ELK3, ENTPD2, EPAS1, ESYT2, F13A1, F3, FAM187B, FBP2, FBXO43, FBXO48, FCRL5, FGF17, FKBP11, FLNC, FRAS1, FRMPD2, FSCN3, FTH1, FTL, FUT1, FXYD3, G0S2,
GAB3, GABRB2, GALM, GARIN1A, GATA4, GDF15, GDNF, GDPD3, GET4, GFPT1, GFRA2, GHR, GLRA1, GOLGA6L10, GOLGA7B, GPHN, GPNMB, GULP1, GYPE, H1-1, H3C1, HACE1, HCLS1, HECW1, HEY1,
HEY2, HGH1, HIGD2B, HJURP, HLA-DOB, HSBP1L1, HSPA9, ICAM4, IFITM1, IGF2R, IGIP, INPP4B, INPP5A, IRAK3, ITGA10, JHY, JUND, KANK3, KAT7, KCNH3, KCNJ2, KCNJ8, KDM7A, KIAA0825, KIAA1217,
KIDINS220, KIF12, KIRREL1, KITLG, KL, KLF3, KLHL26, KLHL4, KLK13, KRIT1, KRTAP5-11, LARGE1, LBX2, LCORL, LGALS4, LIF, LIMCH1, LIX1L, LMOD2, LNX1, LOC112694756, LOC124902436, LOC124904542, LRRC73, LRRC75B,
LRRTM4, LTB4R, LYRM4, MADCAM1, MAEL, MAFG, MAGI1, MAL2, MAMDC4, MAP1B, MAP1LC3B2, MAP4K3, MB, MCCD1, MDM2, MEPE, MICAL2, MID1IP1, MOB3C, MRNIP, MROH6, MRPL58, MTHFD2, MUC16, MYO10,
MZB1, NAA11, NACA2, NANOG, NAPB, NIBAN3, NKTR, NLRC4, NME5, NMUR1, NPIPA2, NPTN, NPY, NR1D1, NR1I3, NRG4, NRP2, NUDCD1, OR5B2, OR6B1, ORMDL3, OSGIN1, OTP, PAN3, PARP15,
PAX5, PCBP2, PCDHAC1, PCDHB3, PCDHGA8, PCDHGB7, PDE2A, PDE6A, PDE7B, PDGFRA, PDK3, PEAK3, PELI1, PGCKA1, PHETA1, PHF19, PIWIL2, PLA2G4B, PLG, PLPP1, PLXDC2, PMAIP1, POLR1C, POMC, PRB1,
PRDM6, PRIMA1, PRR16, PRSS33, PSKH2, PTAFR, PTAR1, PTDSS1, PTGES3L, PTPRG, QRSL1, RACK1, RBFOX1, REP15, REXO5, RFTN2, RFX4, RGPD6, RGPD8, RGS11, RGS8, RHOBTB2, RIN1, RPA2, RPL10,
RPL15, RPS12, RPS19, RPS23, RPS27, RPS27A, RPS3A, RPS4X, RPS5, RPS7, RPS8, RRH, S100Z, SANBR, SCAF11, SCART1, SCEL, SCIMP, SCNN1D, SCRT2, SDR42E2, SEC11A, SEMA4A, SFTPB, SGCG,
SH2D7, SLC16A3, SLC16A6, SLC1A2, SLC22A23, SLC25A38, SLC28A2, SLC2A5, SLC34A2, SLX4IP, SMC1B, SMIM17, SMPDL3A, SNAP25, SNX6, SORBS2, SOX10, SP140L, SPATA16, SPATA3, SPINK1, SSTR1, STC2, STN1, STRIT1,
SULT1C2, SULT2A1, SV2B, SYNGR1, TAL2, TBKBP1, TBP, TCAF2, TCEA1, TDRD10, TEX35, TFPI, THRB, THSD1, THSD4, THSD7A, TIGIT, TLCD2, TMEM171, TMEM234, TMEM43, TMEM60, TMEM64, TMOD4, TNFAIP6,
TNRC18, TPT1, TRIM24, TRIM72, TRIML1, TRIP11, TRIP6, TRPV6, TSPAN32, TSPEAR, TTC21A, TTLL4, TUBA3D, TWIST1, UBE2Q1, UBE3D, UBXN1, UCN, UEVLD, UFM1, UMOD, UNC93A, USE1, VCX, VMA12,
VPS35L, VPS53, VTCN1, WARS1, WASHC4, WDR49, WFDC1, WFDC8, WIF1, ZBTB9, ZCCHC8, ZDHHC17, ZFAND3, ZIC1, ZIM2, ZNF225, ZNF343, ZNF436, ZNF487, ZNF503, ZNF534, ZNF565, ZNF575, ZNF624, ZNF70,
ZNF774, ZNF835, ZPLD1
